Phenylephrine (hydrochloride)_NCI-H596
Homo sapiens, Harmonizome dataset Tahoe Therapeutics Tahoe 100M Perturbation Atlas

Phenylephrine (hydrochloride) perturbation in NCI-H596 cell line (Tahoe Therapeutics)

Set type: drug perturbation
Association: gene-drug perturbation associations by differential expression of gene following drug perturbation
Measurement: gene expression by RNA-seq

Increased expression (100):
- EFNA5 (ephrin A5)
- PDE4D (phosphodiesterase 4D)
- GAPDH (glyceraldehyde-3-phosphate dehydrogenase)
- PSD3 (pleckstrin and Sec7 domain containing 3)
- NAMPT (nicotinamide phosphoribosyltransferase)
- KYNU (kynureninase)
- COL5A2 (collagen type V alpha 2 chain)
- PDE10A (phosphodiesterase 10A)
- USP34 (ubiquitin specific peptidase 34)
- LRRFIP1 (LRR binding FLII interacting protein 1)
- RASSF8 (Ras association domain family member 8)
- HSP90B1 (heat shock protein 90 beta family member 1)
- PITPNC1 (phosphatidylinositol transfer protein cytoplasmic 1)
- SLC2A3 (solute carrier family 2 member 3)
- EPB41L3 (erythrocyte membrane protein band 4.1 like 3)
- ELL2 (elongation factor for RNA polymerase II 2)
- TRIO (trio Rho guanine nucleotide exchange factor)
- DST (dystonin)
- CTNNA1 (catenin alpha 1)
- GDA (guanine deaminase)
- TRA2A (transformer 2 alpha homolog)
- ZC3HAV1 (zinc finger CCCH-type containing, antiviral 1)
- NAP1L1 (nucleosome assembly protein 1 like 1)
- PTPN12 (protein tyrosine phosphatase non-receptor type 12)
- CCDC88A (coiled-coil and HOOK domain protein 88A)
- LIMCH1 (LIM and calponin homology domains 1)
- GBE1 (1,4-alpha-glucan branching enzyme 1)
- RICTOR (RPTOR independent companion of MTOR complex 2)
- AKAP12 (A-kinase anchoring protein 12)
- ATP2B1 (ATPase plasma membrane Ca2+ transporting 1)
- ATXN1 (ataxin 1)
- EPS8 (EGFR pathway substrate 8, signaling adaptor)
- RLF (RLF zinc finger)
- RBM39 (RNA binding motif protein 39)
- PLCB1 (phospholipase C beta 1)
- PNISR (PNN interacting serine and arginine rich protein)
- RPS6 (ribosomal protein S6)
- RUNX1 (RUNX family transcription factor 1)
- ADAMTS6 (ADAM metallopeptidase with thrombospondin type 1 motif 6)
- SETD5 (SET domain containing 5)
- MTF2 (metal response element binding transcription factor 2)
- ZNF292 (zinc finger protein 292)
- PKM (pyruvate kinase M1/2)
- ERC2 (ELKS/RAB6-interacting/CAST family member 2)
- PHLDB2 (pleckstrin homology like domain family B member 2)
- TOP1 (DNA topoisomerase I)
- RPS12 (ribosomal protein S12)
- PTK2 (protein tyrosine kinase 2)
- RTN4 (reticulon 4)
- SEC31A (SEC31 homolog A, COPII component)
- TJP1 (tight junction protein 1)
- ASPH (aspartate beta-hydroxylase)
- TEAD1 (TEA domain transcription factor 1)
- PICALM (phosphatidylinositol binding clathrin assembly protein)
- PGK1 (phosphoglycerate kinase 1)
- FTL (ferritin light chain)
- IGF2BP2 (insulin like growth factor 2 mRNA binding protein 2)
- NFAT5 (nuclear factor of activated T cells 5)
- RNF145 (ring finger protein 145)
- RBPJ (recombination signal binding protein for immunoglobulin kappa J region)
- FN1 (fibronectin 1)
- ADAM17 (ADAM metallopeptidase domain 17)
- PDLIM5 (PDZ and LIM domain 5)
- FAM13A (family with sequence similarity 13 member A)
- MED13L (mediator complex subunit 13L)
- VMP1 (vacuole membrane protein 1)
- MEF2A (myocyte enhancer factor 2A)
- NCEH1 (neutral cholesterol ester hydrolase 1)
- ABL2 (ABL proto-oncogene 2, non-receptor tyrosine kinase)
- PUM2 (pumilio RNA binding family member 2)
- B2M (beta-2-microglobulin)
- USP9X (ubiquitin specific peptidase 9 X-linked)
- JMJD1C (jumonji domain containing 1C)
- SPAG9 (sperm associated antigen 9)
- HSPD1 (heat shock protein family D (Hsp60) member 1)
- MGAT5 (alpha-1,6-mannosylglycoprotein 6-beta-N-acetylglucosaminyltransferase)
- ERBIN (erbb2 interacting protein)
- ESYT2 (extended synaptotagmin 2)
- HSP90AB1 (heat shock protein 90 alpha family class B member 1)
- EXT1 (exostosin glycosyltransferase 1)
- ZFAND3 (zinc finger AN1-type containing 3)
- P4HB (prolyl 4-hydroxylase subunit beta)
- HELZ (helicase with zinc finger)
- TAF15 (TATA-box binding protein associated factor 15)
- CEP350 (centrosomal protein 350)
- ANXA2 (annexin A2)
- PARD3 (par-3 family cell polarity regulator)
- P4HA1 (prolyl 4-hydroxylase subunit alpha 1)
- MAP4K4 (mitogen-activated protein kinase kinase kinase kinase 4)
- ACTG1 (actin gamma 1)
- KMT2E (lysine methyltransferase 2E (inactive))
- DSCAM (DS cell adhesion molecule)
- RYBP (RING1 and YY1 binding protein)
- ERO1A (endoplasmic reticulum oxidoreductase 1 alpha)
- TAF1D (TATA-box binding protein associated factor, RNA polymerase I subunit D)
- CD55 (CD55 molecule (Cromer blood group))
- UBE2K (ubiquitin conjugating enzyme E2 K)
- NCOR1 (nuclear receptor corepressor 1)
- LDHA (lactate dehydrogenase A)
- IGFBP3 (insulin like growth factor binding protein 3)

Decreased expression (100):
ROBO2, NKD1, LMO7, SNX9, MACF1, CEMIP, RPS16, MAML2, ZBTB20, NAV2, STAG2, TCF7L2, CDC42BPA, EGR1, RPL37, ITGA6, MYO5B, SPATA13, LAMB3, GMDS, ATRX, SNTB1, UBE2Z, PABPC1, RBM25,
CALM2, RPLP1, KHDRBS1, YWHAB, VIM, CHCHD2, TBC1D8, RPLP2, EEF2, SMURF1, WASF2, HUWE1, GPBP1, RPL26, HNRNPK, MXD1, AGAP1, HSPA5, NPC1, KAT6B, PPP2R5C, SMG1, HSP90AA1, ARFGEF2, FNDC3B,
BIRC6, MBNL1, TMSB10, CPEB4, SND1, DCBLD2, CDK6, EZR, FTH1, FNIP1, PPFIBP1, NDRG1, RAB1A, KRT8, SRRM2, ARIH1, ARHGEF12, CANX, RPS3, MT2A, MED13, UBC, WSB1, FMNL2, AKAP9,
HMGA2, RPL35A, MYCBP2, MCL1, ITGB1, IMMP2L, TPM4, SP100, AFF4, RPL23, ARHGAP32, PRRC2C, PTMA, ASH1L, HNRNPC, ARID4B, TNS3, CARD16, MYOF, MBD5, RPS8, GCC2, AKAP13, TPT1, GOLGA4
